Organism: Homo sapiens
Source: Harmonizome dataset Tahoe Therapeutics Tahoe 100M Perturbation Atlas
Set type: drug perturbation
Association: gene-drug perturbation associations by differential expression of gene following drug perturbation
Measurement: gene expression by RNA-seq

Increased expression (100):
IGFBP3, PDE4D, AKAP12, PLOD2, PSD3, MACF1, HIVEP2, TIMP3, ACTG1, CD55, GRAMD1B, PITPNC1, FN1, FNDC3B, COL5A1, ASPH, RAD51B, CALU, OXR1, RCOR1, PLEC, VTI1A, BRIP1, SBF2, MYH9,
RPS6, ITGB1, HNRNPC, PHLDA1, ENO1, B2M, ZFP36L1, CDH13, VEGFA, LRRFIP1, HNRNPA2B1, HIPK2, MAP4K4, DYNC1H1, HMGA2, STC1, DHX34, UACA, IMMP2L, RAB7A, SRRM2, HLA-B, CRIM1, ACTN4, HNRNPH1,
IGF2, BTAF1, EGFR, EXT1, PRKCA, MBD5, DCBLD2, TRIO, RERE, RNF213, SPTBN1, CAV1, EEF2, LDHA, P4HB, PCBP2, EZR, RPLP1, MAML3, GSK3B, MCL1, VCL, SND1, BPTF, TBC1D22A,
FTH1, ZCCHC7, SIK3, RPLP0, RPS8, LPP, AGAP1, ZFAND3, MYOF, PGK1, LMO7, MYO1E, TMSB10, ANKRD11, NPEPPS, RPL37A, RPLP2, IGF1R, KMT2C, IFIT2, ELL2, PPP3CA, ATXN1, RPS27A, TENT5A

Decreased expression (100):
GAPDH, ERO1A, HSPA5, HSP90B1, PTK2, VIM, CXCL8, PTMA, CAMTA1, ARID4B, PDIA3, RORA, GCLC, ITGA6, ZNF292, UBR5, SLC38A1, PRRC2C, NDRG1, GPHN, ANKRD17, CADM2, HSP90AB1, ANXA2, RICTOR,
CNOT2, SEPTIN2, PEG10, USP34, GOLGB1, JMJD1C, PKM, ZNF608, ARRDC3, PABPC1, HDLBP, RAD21, EIF1, SLC25A37, KMT2E, RPL34, NAMPT, NCOA3, TOP1, FAM13A, SGIP1, RAB2A, SMYD3, RPL12, RABGEF1,
GOLGA4, GPC6, NIPBL, P4HA1, DNER, RPS24, KCNMA1, LRP1B, TNKS, WAC, ROBO1, LAMB3, RPS16, PHF3, HERC4, RACK1, TXNRD1, FTL, PPFIBP1, GPRC5A, MT2A, H3-3B, RBPJ, ATP11A, TPT1,
RPL37, ADAMTS6, RPL11, MYCBP2, MED13L, SETD5, PDE10A, FMNL2, EPS8, BBX, LRBA, ZBTB20, SPAG9, FNDC3A, HSP90AA1, DST, DLG1, SOD2, NFAT5, CANX, BHLHE40, RTN4, TPM4, GBE1, NR3C1

Set: Oxaliplatin_NCI-H596
Oxaliplatin perturbation in NCI-H596 cell line (Tahoe Therapeutics)
